Organism: Homo sapiens
Source: Enrichr library LINCS L1000 Chem Pert
Set type: genes differentially expressed after treatment with a drug or compound
Resource: https://clue.io/

Up-regulated or higher (21):
ACTL8 ANK2 ATF4 ATP2B1 BABAM2 BAZ2A BEST2 CENPM COCH COL19A1 CPNE6 CRB1 CSNK1G1 EPB41L2 EPHA3 IKBKB RNH1 STX1A XK ZNF821 ZWINT

Down-regulated or lower (8):
ALDH3A2, ATF1, CCND1, CHD8, COMMD4, HNRNPH3, KIFC3, NTRK2

Gene list: CPC009 PC3 24H-betamethasone-10.0
